Larotrectinib sulfate_PANC-1
Homo sapiens, Harmonizome dataset Tahoe Therapeutics Tahoe 100M Perturbation Atlas

Larotrectinib sulfate perturbation in PANC-1 cell line (Tahoe Therapeutics)

Set type: drug perturbation
Association: gene-drug perturbation associations by differential expression of gene following drug perturbation
Measurement: gene expression by RNA-seq

Increased expression (100):
- AKAP12 (A-kinase anchoring protein 12)
- TRIO (trio Rho guanine nucleotide exchange factor)
- VIM (vimentin)
- ERRFI1 (ERBB receptor feedback inhibitor 1)
- MYH9 (myosin heavy chain 9)
- CRIM1 (cysteine rich transmembrane BMP regulator 1)
- ITGA2 (integrin subunit alpha 2)
- UACA (uveal autoantigen with coiled-coil domains and ankyrin repeats)
- SEPTIN9 (septin 9)
- SERPINE1 (serpin family E member 1)
- FNDC3B (fibronectin type III domain containing 3B)
- SMAD3 (SMAD family member 3)
- MACF1 (microtubule actin crosslinking factor 1)
- SUPT5H (SPT5 homolog, DSIF elongation factor subunit)
- CD44 (CD44 molecule (IN blood group))
- AFAP1 (actin filament associated protein 1)
- DST (dystonin)
- ITGAV (integrin subunit alpha V)
- BIRC2 (baculoviral IAP repeat containing 2)
- NAP1L1 (nucleosome assembly protein 1 like 1)
- OGA (O-GlcNAcase)
- ACTN4 (actinin alpha 4)
- MYOF (myoferlin)
- JMJD1C (jumonji domain containing 1C)
- IGF1R (insulin like growth factor 1 receptor)
- NPM1 (nucleophosmin 1)
- FMNL2 (formin like 2)
- AHNAK (AHNAK nucleoprotein)
- RERE (arginine-glutamic acid dipeptide repeats)
- SFTPA2 (surfactant protein A2)
- HNRNPA2B1 (heterogeneous nuclear ribonucleoprotein A2/B1)
- THSD4 (thrombospondin type 1 domain containing 4)
- DGKD (diacylglycerol kinase delta)
- TPM1 (tropomyosin 1)
- SPAG9 (sperm associated antigen 9)
- PLOD2 (procollagen-lysine,2-oxoglutarate 5-dioxygenase 2)
- NAV2 (neuron navigator 2)
- TBC1D8 (TBC1 domain family member 8)
- PTMA (prothymosin alpha)
- PABPC1 (poly(A) binding protein cytoplasmic 1)
- PPP3CA (protein phosphatase 3 catalytic subunit alpha)
- SYNJ2 (synaptojanin 2)
- SBF2 (SET binding factor 2)
- DNMBP (dynamin binding protein)
- RPS3 (ribosomal protein S3)
- APP (amyloid beta precursor protein)
- ANO6 (anoctamin 6)
- RTN4 (reticulon 4)
- APLP2 (amyloid beta precursor like protein 2)
- SPTBN1 (spectrin beta, non-erythrocytic 1)
- AHNAK2 (AHNAK nucleoprotein 2)
- ARHGEF28 (Rho guanine nucleotide exchange factor 28)
- ASAP2 (ArfGAP with SH3 domain, ankyrin repeat and PH domain 2)
- SQSTM1 (sequestosome 1)
- TMEM41B (transmembrane protein 41B)
- AFDN (afadin, adherens junction formation factor)
- BMPR2 (bone morphogenetic protein receptor type 2)
- RB1CC1 (RB1 inducible coiled-coil 1)
- ANGPTL4 (angiopoietin like 4)
- SERINC1 (serine incorporator 1)
- KMT2A (lysine methyltransferase 2A)
- MED13L (mediator complex subunit 13L)
- PITPNC1 (phosphatidylinositol transfer protein cytoplasmic 1)
- CDK19 (cyclin dependent kinase 19)
- COL18A1 (collagen type XVIII alpha 1 chain)
- RAP1B (RAP1B, member of RAS oncogene family)
- IPO7 (importin 7)
- SMURF2 (SMAD specific E3 ubiquitin protein ligase 2)
- EGFR (epidermal growth factor receptor)
- EIF3A (eukaryotic translation initiation factor 3 subunit A)
- CACNG8 (calcium voltage-gated channel auxiliary subunit gamma 8)
- EPAS1 (endothelial PAS domain protein 1)
- RNF213 (ring finger protein 213)
- KTN1 (kinectin 1)
- HNRNPA1 (heterogeneous nuclear ribonucleoprotein A1)
- TNIP1 (TNFAIP3 interacting protein 1)
- ASAP1 (ArfGAP with SH3 domain, ankyrin repeat and PH domain 1)
- DHX32 (DEAH-box helicase 32 (putative))
- ARRDC3 (arrestin domain containing 3)
- SEMA4B (semaphorin 4B)
- PRRC2C (proline rich coiled-coil 2C)
- ITPR2 (inositol 1,4,5-trisphosphate receptor type 2)
- SMYD3 (SET and MYND domain containing 3)
- ZNF780B (zinc finger protein 780B)
- MCTP1 (multiple C2 and transmembrane domain containing 1)
- FNIP1 (folliculin interacting protein 1)
- ITGB1 (integrin subunit beta 1)
- KLF6 (KLF transcription factor 6)
- SRRM2 (serine/arginine repetitive matrix 2)
- PDE10A (phosphodiesterase 10A)
- HNRNPU (heterogeneous nuclear ribonucleoprotein U)
- CTTN (cortactin)
- PAF1 (PAF1 component of Paf1/RNA polymerase II complex)
- AKAP13 (A-kinase anchoring protein 13)
- ANKRD11 (ankyrin repeat domain 11)
- ACTG1 (actin gamma 1)
- GRK5 (G protein-coupled receptor kinase 5)
- PLEC (plectin)
- KDM3A (lysine demethylase 3A)
- ANXA2 (annexin A2)

Decreased expression (100):
- GAPDH (glyceraldehyde-3-phosphate dehydrogenase)
- RPS16 (ribosomal protein S16)
- HSP90B1 (heat shock protein 90 beta family member 1)
- HSPA5 (heat shock protein family A (Hsp70) member 5)
- EGR1 (early growth response 1)
- PHLDA1 (pleckstrin homology like domain family A member 1)
- P4HB (prolyl 4-hydroxylase subunit beta)
- PKM (pyruvate kinase M1/2)
- MAP1B (microtubule associated protein 1B)
- HMGA1 (high mobility group AT-hook 1)
- HSP90AA1 (heat shock protein 90 alpha family class A member 1)
- RPL35A (ribosomal protein L35a)
- LOC112694756 (uncharaterized LOC112694756)
- PDIA3 (protein disulfide isomerase family A member 3)
- AKT2 (AKT serine/threonine kinase 2)
- TMSB10 (thymosin beta 10)
- POTEF (POTE ankyrin domain family member F)
- FTL (ferritin light chain)
- PSMC4 (proteasome 26S subunit, ATPase 4)
- EIF3K (eukaryotic translation initiation factor 3 subunit K)
- PFN1 (profilin 1)
- SHC1 (SHC adaptor protein 1)
- INTS6 (integrator complex subunit 6)
- RPLP1 (ribosomal protein lateral stalk subunit P1)
- FTH1 (ferritin heavy chain 1)
- IARS1 (isoleucyl-tRNA synthetase 1)
- LDHA (lactate dehydrogenase A)
- HSPG2 (heparan sulfate proteoglycan 2)
- GNB1 (G protein subunit beta 1)
- SLC7A11 (solute carrier family 7 member 11)
- CTSD (cathepsin D)
- SPDYA (speedy/RINGO cell cycle regulator family member A)
- MYADM (myeloid associated differentiation marker)
- POLR2A (RNA polymerase II subunit A)
- MAGT1 (magnesium transporter 1)
- NUP98 (nucleoporin 98 and 96 precursor)
- PPDPF (pancreatic progenitor cell differentiation and proliferation factor)
- HSP90AB1 (heat shock protein 90 alpha family class B member 1)
- VDAC1 (voltage dependent anion channel 1)
- ENO1 (enolase 1)
- ZSWIM6 (zinc finger SWIM-type containing 6)
- ASNS (asparagine synthetase (glutamine-hydrolyzing))
- RNF220 (ring finger protein 220)
- ATP5F1B (ATP synthase F1 subunit beta)
- HSPD1 (heat shock protein family D (Hsp60) member 1)
- XRCC5 (X-ray repair cross complementing 5)
- RAB7A (RAB7A, member RAS oncogene family)
- TUBA1B (tubulin alpha 1b)
- EIF4G2 (eukaryotic translation initiation factor 4 gamma 2)
- GNPDA1 (glucosamine-6-phosphate deaminase 1)
- CARD18 (caspase recruitment domain family member 18)
- SLC7A5 (solute carrier family 7 member 5)
- SCD (stearoyl-CoA desaturase)
- ARIH1 (ariadne RBR E3 ubiquitin protein ligase 1)
- SPINT2 (serine peptidase inhibitor, Kunitz type 2)
- OSMR (oncostatin M receptor)
- MTHFD1L (methylenetetrahydrofolate dehydrogenase (NADP+ dependent) 1 like)
- MAP1LC3B (microtubule associated protein 1 light chain 3 beta)
- CHCHD2 (coiled-coil-helix-coiled-coil-helix domain containing 2)
- PPP1R10 (protein phosphatase 1 regulatory subunit 10)
- ATG7 (autophagy related 7)
- LAMA5 (laminin subunit alpha 5)
- ERO1A (endoplasmic reticulum oxidoreductase 1 alpha)
- ATF6 (activating transcription factor 6)
- CCT6A (chaperonin containing TCP1 subunit 6A)
- IFITM3 (interferon induced transmembrane protein 3)
- HM13 (histocompatibility minor 13)
- FOSB (FosB proto-oncogene, AP-1 transcription factor subunit)
- RPL28 (ribosomal protein L28)
- ZNF546 (zinc finger protein 546)
- RPS24 (ribosomal protein S24)
- FBXO27 (F-box protein 27)
- SETX (senataxin)
- COG5 (component of oligomeric golgi complex 5)
- PIK3R3 (phosphoinositide-3-kinase regulatory subunit 3)
- RPS25 (ribosomal protein S25)
- ACTR2 (actin related protein 2)
- LGALS1 (galectin 1)
- KRR1 (KRR1 small subunit processome component)
- PPIB (peptidylprolyl isomerase B)
- SYNPO (synaptopodin)
- BSG (basigin (Ok blood group))
- PSMD14 (proteasome 26S subunit, non-ATPase 14)
- SRSF3 (serine and arginine rich splicing factor 3)
- FASN (fatty acid synthase)
- CAPZB (capping actin protein of muscle Z-line subunit beta)
- KRT19 (keratin 19)
- CRABP2 (cellular retinoic acid binding protein 2)
- RPL39 (ribosomal protein L39)
- CYCS (cytochrome c, somatic)
- MYO1E (myosin IE)
- SLC9A1 (solute carrier family 9 member A1)
- ZRANB3 (zinc finger RANBP2-type containing 3)
- S100A9 (S100 calcium binding protein A9)
- TWF1 (twinfilin actin binding protein 1)
- HCFC1 (host cell factor C1)
- C6orf62 (chromosome 6 open reading frame 62)
- NFIX (nuclear factor I X)
- ZNF207 (zinc finger protein 207)
- HMGCS1 (3-hydroxy-3-methylglutaryl-CoA synthase 1)
